# TGM2 KD human GSE23702 sample 742

Organism: Homo sapiens
Source: Enrichr library Gene Perturbations from GEO
Set type: genes differentially expressed after knockdown, knockout, mutation or overexpression of the named gene
Resource: http://www.ncbi.nlm.nih.gov/geo/

Up-regulated or higher (234):
DEFB1, DPPA3P2, ENAH, CA6, SPATA31A1, CCDC112, CCKAR, NRG4, GIPC3, SNORD78, TMEM202, BAMBI, CYP2R1, SNORD62A, OR51L1, PTCHD1, OR10A5, ZNF233, SNORD44, CHML, RALGPS2, NMRAL2P, CCDC50, GALNT3, LOC441956,
SLC9C2, FLJ32742, PSG3, SNORA71C, SNORD5, FER, ZNF343, SNORD115-4, GPR151, KRTAP5-4, DHX33, HTR1F, NME8, PYHIN1, MARCHF3, SNORA24, OR4F13P, PTGES3L, ZFP92, CLDN6, CDKL4, INPP4B, CLDN17, WT1-AS, OR9G9,
PPEF1, IGF2BP2, SNORD4B, MAGED4B, CA2, NELL1, FLJ38379, COLEC10, CSN2, SNORA22, ASNS, AFF2, PALS2, RAB27B, MIRLET7A1, CXorf66, TSLIG1, CNGA3, RNU5D-1, LOC286297, ARRDC4, LOC727924, ZNF565, CA8, DSCR4,
CST7, MRPL24, ZNF847P, GRAMD1B, SNORD13, OXT, SERPINB4, CYP4A11, TENM2, SLC7A2, KRTAP10-3, SNORD25, NLN, FLJ13744, GRB10, GLCCI1, NFE2L3, LIX1, TPCN1, UBXN8, ALDH1L2, MST1R, ANXA1, LAMC1, ZDBF2,
YAE1, SNORA73A, ADAM21, OR6S1, ZNF566, GXYLT2, PEAK1, FAM86B1, MRPS21, JAZF1, CCDC73, C4orf46, ZNF70, IKZF3, NAF1, ADH7, SLC7A5, CDK6, MISO1, SNORD7, PTPN13, CXCR6, STAP1, INSR, ANGPTL5,
DLG5, LINC01165, SEPTIN12, SCOC-AS1, MIX23, GUCA1C, MIRLET7C, GCSH, SERBP1, AKR1C2, DEFB131A, CLLU1, RBMY2EP, DGKD, RRS1, IRF6, DNASE1L3, PCDHB12, UBE2E2, OCLN, CNTN6, SNORA71D, TMEM67, LOC284788, KBTBD12,
PHGDH, BCAT1, NMUR2, LOC400590, ZNF271P, DST, ESF1, RPSA2, ADAM9, MFAP4, CEP170P1, DEFB110, HOXA11, PSD3, E2F5, MAB21L2, XAGE5, KCNA2, OR10T2, PLAAT2, SNORA36A, SYNPR, DKFZP434E1119, LOC100131796, SNORA71A,
SNORD76, RTKN2, SNORD13P3, ANKRD13C-DT, TAS2R46, CLEC4D, RYR2, CRYGN, SUMO1P3, FMO2, MKRN9P, RHEX, SH3BGRL, MAP1B, POU2AF2, SNORD26, LHCGR, OR14C36, LRP6, RPF2, OR9I1, OR2L2, FABP5P3, FBXL22, TMEM119,
HOXB9, PROK2, CLEC2B, UGT2B17, HFM1, ZEB2, SLC2A4, FAM86C1P, FAM218A, LOC389834, KCNQ5, TMEM185B, YES1, H2BC1, FBXW10B, S100A16, IGLON5, GRAP, TAF4B, OR52E2, TINAG, KIF21A, METTL9, CHRNB3, CLDN20,
RXYLT1, OC90, GJA1, OTUD6B, MLF1, GPRASP3, GSPT2, HMGA2, SNORA56

Down-regulated or lower (366):
AAMDC, ACAD10, ADGRE1, ADPRH, AGR3, ANGPT2, ANKRD22, ANKRD30A, ANKRD30BP3, ANKRD36, APOBEC3G, APOBEC3H, AQP9, ARAP1, ARHGAP25, ARHGAP30, ASB2, ASRGL1, ATOSB, ATP10D, ATP6V1D, B3GALT1, B3GNT5, BAK1, BPIFA2,
BTG2, BTN3A3, C1RL, C2orf15, C5AR1, CC2D2B, CCDC126, CCDC54, CCL22, CCL24, CCL4L1, CCNE2, CCR1, CCRL2, CD101, CD300C, CD300LB, CD300LF, CD93, CEACAM1, CENPI, CES1, CFAP210, CFP, CKMT1A,
CLC, CLDN12, CLEC4A, CLEC5A, CMTR1, COQ10B, CR1, CR1L, CRYAB, CSRNP1, CT55, CX3CR1, CXCL10, CXCR2, CYP1B1, CYP4F3, CYSLTR2, CYTH1, CYTH4, DAAM2, DAPK2, DAPP1, DDX60, DDX60L, DEFA3,
DEFB107B, DNASE1L1, DPP4, DTX3L, EEPD1, EFCAB13, EFL1P1, EHD1, ELK3, ELL2, ERRFI1, ESRRG, ETV7, EXD1, F9, FAM209B, FAM20C, FCGR3A, FCHO2, FFAR2, FFAR3, FHIP1A, FLJ38894, FLJ45825, FPR1,
FPR2, FYTTD1, GAGE2E, GBP3, GBP5, GCA, GCNT4, GHRL, GIMAP6, GIPC1, GJA10, GNS, GPAT3, GPR34, GPR82, GRAMD4, GSTA5, HACD4, HELZ2, HK3, HOXA1, HP, HSPB8, HTN1, ICAM1,
ICAM4, ID2, IDO1, IFI35, IFI6, IFIT1, IFIT2, IFIT3, IFIT5, IFITM10, IFNAR2, IL10RA, IL13RA2, IL1B, IL21, IL26, IL6R, IRF8, ITGA6, ITGAL, ITGAM, ITGAX, ITGB7, ITSN1, JAML,
KCNJ1, KCTD11, KIAA0513, KIR2DS5, KRR1, LEPROT, LGALS9, LGALS9C, LILRA2, LILRA5, LINC00310, LOC100049716, LOC100288884, LOC440742, LOC654342, LOC728323, LOC731157, LRG1, LRRC25, LRRK2, LSP1, LYN, LYST, MAFB, MCF2,
MEGF9, MERTK, MGAT4A, MIR215, MIR224, MIR31, MIR495, MIR516B2, MIR517C, MIR96, MLKL, MMP16, MMP8, MRPL49, MTMR14, MYF5, MYRFL, NAGA, NAGK, NCF2, NCF4, NDUFB3, NEK11, NLRC4, NRP1,
NXPE1, NXPE4, OAS1, OAS2, OAS3, OGFR, OK/SW-CL.58, OR2M7, OR2T10, OR4A47, OR4C45, OR4N2, OR4Q3, OR6C68, OR6X1, OR8H2, ORM1, OSER1, P2RY13, PADI4, PALLD, PARP14, PARP9, PCDHB16, PCDHB6,
PDSS2, PGA3, PHC3, PHLDA1, PIH1D2, PIK3AP1, PIK3R3, PITPNC1, PLAAT4, PLAUR, PLD4, PLXNC1, PMP2, PNLIPRP3, POR, PPP1R14D, PPP1R16B, PPP1R42, PPP2R5A, PRO2964, PSG6, PSMB11, PSMB9, PTGES, PTGS1,
PTH, PTPRJ, RAB3C, RALB, RASA4, RASSF4, RFLNB, RIGI, RNF130, RNF213, RNU5B-1, S100A8, S100B, SAMD9, SAMD9L, SCARNA11, SCOC, SDS, SELL, SELP, SEMA6B, SEMA7A, SEMG1, SEPTIN4, SERPINA1,
SERPINB2, SGPL1, SH3RF1, SHTN1, SIGLEC12, SIGLEC14, SLC16A9, SLC17A6, SLC24A4, SLC25A20, SLC43A2, SLC4A4, SLCO3A1, SLFN5, SMCO3, SMIM14, SMPD1, SNN, SNORA2B, SNORD115-1, SNORD115-12, SNORD115-13, SNORD115-14, SNORD115-15, SNORD115-16,
SNORD115-2, SNORD115-20, SNORD115-21, SNORD115-26, SNORD115-33, SNORD115-34, SNORD115-36, SNORD115-37, SNORD115-39, SNORD115-42, SNORD115-43, SNORD115-48, SNORD115-6, SNORD115-7, SNORD115-9, SNORD116-18, SNORD116-22, SNORD20, SNTN, SPOCK1, SPP1, SPRY3, STAT1, STAT2, TAP1,
TBCEL, TGM2, THBS1, THEMIS2, TIMP1, TLR1, TLR6, TMEM120A, TMEM229B, TMEM87B, TNFAIP2, TNFRSF10D, TNFRSF9, TNFSF4, TPRX1, TPTE2, TRAPPC8, TSPAN14, TTC41P, TXK, TYROBP, USP33, USP4, USP41P, VIT,
VSIG4, WSB2, ZNF20, ZNF224, ZNF385D, ZNF479, ZNF519, ZNF528, ZNF578, ZNF596, ZNF717, ZNF737, ZNF75D, ZNFX1, ZSCAN16, ZYX

Study: GSE23702
